# ALDH4A1

Organism: Homo sapiens
Source: CM4AI KOLF21J CRISPRi Gene Perturbation Atlas, Harmonizome

Up-regulated genes (282):
TRH, BST1, UBE2V2, TGM4, BATF3, PRR20G, NPM2, RIPK4, FTH1, PAPSS1, FBXL17, FPR1, ETV2, CIMAP1D, CRYZL2P-SEC16B, NOL12, TSPO2, CASQ2, ZNF534, AMOTL1, ATG16L2, GTF2A1L, F2, SCNN1B, TLR6,
TPBGL, GLYATL3, C2orf66, DENR, RASGRF1, PCDHGB3, AKT3, KCNN3, FKBP9, GOLGA8M, TLNRD1, CABLES1, BATF2, KRT17, RBBP9, PLA2G2C, FHL5, MGAT5, POPDC2, COPZ1, FAM86B2, NDP, ALKAL2, DNAAF6, GAL3ST2,
ZSCAN25, SQSTM1, RP9, ZBED6, ERVV-1, ARMCX5-GPRASP2, GPR61, PCDHGB4, MR1, ERICH6B, RSPO3, ATP6V1G1, NCOR1, GSTK1, DRC5, SLC25A2, GPRC5A, CNTN5, HGD, TSSK6, ANXA10, GDF10, AGPAT4, SPMIP7, YPEL4,
DYTN, RERGL, ZIC4, RD3, MCAT, ITM2C, C11orf97, SENP6, MUSTN1, ABHD1, GGTA1, LRRC56, TBX15, INPP5K, PKD2L1, RIIAD1, AGAP2, CLIC3, OXT, TTLL13, SMPD1, PSD2, IQCM, MLLT6, CPB1,
GRAMD2B, OPRK1, TCHH, FAM209A, CD38, OAS3, FBXL22, RPH3A, LRRC37B, CYP27B1, CCDC121, SCG2, C1QTNF8, CASP4, ZNF441, FOXC1, SMIM20, FSIP1, EREG, RGS9BP, RSPH6A, OR10A4, CCNB2, P4HA1, OR5B2,
ACP4, CFAP43, SERPINB7, SLC2A7, ZNF469, RSPH9, AGR2, DLK1, MXD4, PAX3, KLHL41, CYP4A22, C8orf58, CSPG4, LTA, FAM167A, PTHLH, ADGRF4, CPA2, C8orf89, FUT3, DDI2, TNFRSF19, ALKAL1, LPA,
IL17B, DNAI7, PRRT4, HTR4, SEMA4G, IER5L, SLC5A11, RARS1, GSTO2, ITIH2, OR2L5, DGCR6, CIROZ, ILDR2, CD19, FEV, NDUFA11, OR2A12, ELF4, GFI1, CFAP119, H2BC6, DCTN5, MAGIX, KCNJ4,
MLN, ZNF263, CHN1, IL22RA2, PPP1R35, TNKS2, SDSL, POU3F2, SEMA5A, TG, STAP1, CATIP, UFSP1, GADL1, KCNK3, TDRD6, LBHD1, CRHBP, SLC34A2, CD8A, C1QL4, P2RY6, APELA, LTC4S, PDK2,
BEST3, ZFYVE28, TAPT1, ZNF124, HTR3E, SPAAR, CDK2AP1, ABRA, GARIN1A, OSBPL5, DLX4, SLC11A1, CCNL2, THBD, WDR64, NKPD1, NPFFR1, NTF4, MYOCD, PIGZ, BIN2, PARP3, RPP30, PGLYRP2, COPS7A,
AXL, PDZRN3, TNFRSF6B, POLR1H, CLDN12, PHOX2A, CDK20, HGFAC, PSAPL1, EHF, PGR, RPAP2, LOC122526780, PEBP1, LRRC26, EPX, RHOV, PKHD1L1, TMEM179B, UBA7, CDH7, CFAP100, SCUBE3, GABRR1, PTRHD1,
DAOA, CCDC40, TLE6, SMIM43, OR4D2, ERVW-1, SLC26A9, PAX7, DIO1, SYT17, PARP15, C1QTNF9, GOLGA6C, ZNF410, RER1, KCNA6, CDC42EP5, KCNJ8, HDAC11, HERC6, LIX1, TM7SF2, FBXW2, CHADL, DZIP3,
DRG2, GML, MUSK, MCCC1, CD27, MMP3, PRSS53
